Organism: Mus musculus (genes given as human orthologs)
Source: Harmonizome dataset GEO Signatures of Differentially Expressed Genes for Gene Perturbations
Set type: gene perturbation
Association: gene-gene associations by differential expression of gene A following perturbation of gene B
Measurement: gene expression by microarray

Increased expression (276):
GTSF1, NOTCH2, CAMK2B, H3C3, E2F2, SRPX, FOS, ARRDC3, ANKH, TMBIM6, OSTM1, SFRP2, KLF10, TIMM9, AKNA, TLCD4, TMEM127, DNAJC5G, GJA10, AURKA, CNGB3, ANKRD34A, DVL1, SPC25, OLFM1,
CLCA1, EML4, NPTX1, MATN1, RIN3, RAPGEFL1, USP46, AMPD2, HOXB7, UMODL1, RERG, RPL23, GEM, INSM2, EMC1, NOL9, PAX9, LGALSL, HLA-DQB1, TAFA3, NDUFA9, TMEM158, FJX1, MAMDC2, SIX6,
EGR1, HOPX, POLE3, PDRG1, SCG3, EIF4A2, RTL8C, RPSA, SNIP1, COA8, MCRS1, NFAM1, ASB15, PC, PHACTR3, SEMA3B, RASA2, CTSS, H2BC10, TMEM192, CROT, HOXD11, CKB, PBX3, SHISAL1,
KLHL30, EGR2, GAS2, EQTN, SLC49A4, RPS23, NOD1, GPR155, EIF1AX, BMP2K, MEGF9, CEP170B, HECTD4, IFITM2, AHCYL2, NRBP1, PITX1, DMRT3, FOLR2, PCDH15, FNIP2, PAK6, GALNT13, SVIP, TTR,
XYLB, RTN4RL1, ENOPH1, FBLIM1, INHBB, PPM1G, XAF1, LRRC4, SUSD4, OTX2, PRDM8, EPHA10, FABP7, ANTKMT, PSMD5, VPS36, GDPD3, PALD1, CCNL1, PALS2, IL18, INO80E, FOXL1, EN2, MYOCD,
TLN1, IFRD1, AP5B1, RNF114, GUCA1A, SLC35G1, MYLK, SLC36A4, NUDT1, FAM169A, PRR11, UBE2V1, OR2AG2, MOXD1, ZNF365, TNFRSF19, ABRACL, MTNR1A, POLR1A, ADRB1, DUS2, H2BC11, SNAP29, SNX12, L2HGDH,
SMPDL3A, ELOVL5, USP2, GNGT2, PLEKHB2, CREB3L4, DDX31, SYT2, SEPHS1, GPAT3, SRP9, SOS2, GNAT2, GSDME, WSCD2, NEGR1, CHGB, YWHAZ, ENTREP1, PRICKLE2, PPP6R2, SLC25A10, EIF2S3, ARR3, TMUB2,
FUBP3, PSIP1, RASSF1, PARD6B, PGM5, MRPL39, TICAM1, ABHD3, H2AC25, BACH2, PPP2R3A, APOA5, SPHKAP, GARS1, MYO1H, PEG10, CCDC182, MRGPRG, NLRC3, KCNE2, SLBP, ZFP3, RNH1, NRCAM, HIGD2A,
AHNAK2, OTOP3, NR0B2, SOCS3, MMRN1, GNAI3, PDE6H, SNRPD1, PCBP3, PEDS1, SLC17A7, MCCC1, DNAAF6, OPN1SW, RIIAD1, ABCB4, GJA4, GCKR, SLC7A4, PLEC, CLTB, SETD2, PRMT8, RER1, GTF2A1L,
BBS2, FBXL5, RGN, RHOH, FMN1, RIPPLY2, ARMC10, KLHL5, SLC1A7, RAB33B, SEC23A, ATP6V1E2, CCDC136, GJC1, WASF1, CCKBR, PAQR3, TFDP1, GNB3, LIPA, SLC16A11, WWC1, PPP1R27, OTUD7A, SALL3,
CHRNB4, NONO, TTC23, AKAP11, SELENOP, KIFBP, PI4K2A, ELOVL2, UNC13A, SMIM13, PNP, ACBD6, SMUG1, VAMP4, NT5C3B, POM121L2, SLC6A6, MEX3B, CASP7, PDE6C, TRHDE, ETFRF1, SH3PXD2B, HK2, CLEC10A,
SERPINB6

Decreased expression (201):
IKBKB, GNG3, NDUFS2, COL4A4, ANKRD23, CCDC127, SEC61B, AMPH, STX19, GNAT1, ZNF575, GBX2, SLC7A14, NWD1, CDR2, GPC2, ENTPD2, SIDT2, ZNF524, ALPP, CALML4, TLX2, CALY, PRAP1, PCP4,
PDE5A, EFNA1, CTCF, UCHL1, SEC61A1, ACAP3, ARHGAP44, LDLRAD3, NR2E3, CCNA2, WNK4, FBXL13, COL4A1, DKKL1, CD200, MGARP, ENTPD3, CLEC12B, GALNT3, BMS1, DACT3, FCAMR, SLC38A6, AP2M1, MYOD1,
ISX, CC2D1A, NFASC, PRKCG, SMOC2, NHLH2, DMWD, NNAT, PLPPR4, LEP, TMIGD1, CCDC126, ASB17, IFI35, REEP6, NDOR1, PARM1, NRL, IZUMO1, CTXN1, MYO1D, HS3ST1, VDR, NDRG4, SLC24A1,
MED20, MBNL1, DHX36, CLIC1, CLTA, BASP1, SHISA4, PDE1A, ZFR, LDLR, BNIP3, VSTM2A, SUV39H2, PLPP2, LRRC15, MTX2, SHISA2, RHO, ROM1, NCF4, TUBB2A, FBXO10, ARG2, IQSEC2, KCNS2,
SYNPR, DHRS3, NDRG3, CLXN, TMC1, NSG2, PRPH, ARL13B, RALYL, SOX4, OLFM3, FASTKD2, DHCR7, EAF2, TBC1D13, KCNC2, NAAA, POLG2, ABCA13, CFL1, IFNB1, PLA2G7, CHODL, FOLR1, ZFHX2,
FRMPD2, GAD1, B4GALT1, SYNJ2, FHIP1A, EPOR, TRIB1, CARTPT, TKTL1, FBXW8, TFAP2C, FHL3, PRR14, NUMBL, BHLHE22, PSD2, FBXW11, MAP3K9, MDFI, TMEM202, EBPL, TMEM35A, PRCC, GLDC, GNA14,
THEM5, TFAP2B, AP5M1, ZNF519, TSACC, RRAGA, FRYL, CBLN2, CCDC91, RDH12, MLF1, GDF9, LRP4, PPP2R2B, SPATA1, GLRA2, GNB1, ANKRD1, ST6GAL2, ZNF865, PDE6B, OMG, TUBB2B, HASPIN, PRKAR2B,
KIFC3, SPOCK3, NADK2, WIPF1, CDHR2, DNER, MTCH1, LHFPL6, METTL8, CPEB1, SLC22A15, TFF2, CNGA1, CRYBG1, RIC8B, RIMS1, FBLN2, ADCY1, RBM22, TDRD7, CTBP1, KBTBD6, PDZRN4, SIDT1, TST,
REXO1

Set: NRL_Deficiency_GDS1693_238_mouse_Photoreceptors cells of retinas at P10
Study: GDS1693
Link: http://www.ncbi.nlm.nih.gov/geo/query/acc.cgi?acc=GDS1693
